# Irinotecan_SNU-1

Organism: Homo sapiens
Source: Harmonizome dataset Tahoe Therapeutics Tahoe 100M Perturbation Atlas
Set type: drug perturbation
Association: gene-drug perturbation associations by differential expression of gene following drug perturbation
Measurement: gene expression by RNA-seq

Irinotecan perturbation in SNU-1 cell line (Tahoe Therapeutics)

Increased expression (100):
PDE4D, HDAC9, MDM2, DSCAM, EEF1A1, ASCC3, PDGFC, ZNF608, SOX6, PDE4B, EZR, JMJD1C, EXT1, SPATS2L, ADAM10, RPS6, TEAD1, ANXA1, USP34, DDB2, GPHN, ECT2, VMP1, MLIP, TJP1,
NFAT5, MED13L, ASH1L, FOXP1, REV3L, TCF7L2, MAP4K4, ZBTB38, EML4, CITED2, GLI3, YAP1, METTL15, ZNF638, MBD5, AHCYL2, FNIP1, NPM1, NIPBL, TRIP12, ARIH1, CENPP, TRIM24, MTHFD1L, ZFAND3,
MACROD2, BPTF, SYNE2, BRD2, ZNF292, KDM6A, PCM1, RBM39, VPS13B, PICALM, DIAPH3, VIM, TRIO, RB1, WAC, SGMS1, TASOR2, MKLN1, SPAG9, PUM2, RFC3, PRRC2C, TCF12, PTEN, ZMAT3,
SLC38A2, TACC2, KMT2C, NF1, RPL3, HNRNPA2B1, PPM1D, MED13, XKR6, SFPQ, RAB10, PPP1R15A, CRY1, DST, ARID1B, KMT2E, GBE1, EGFR, RRM2, KTN1, SIPA1L1, RBM25, DENND4A, FAM91A1, TNRC6B

Decreased expression (100):
SCD, BMP10, PTMA, GAPDH, HSPA5, CPED1, AHNAK, ACTG1, TMSB4X, CAMKMT, B3GALT1, HSP90B1, CCND1, INPP4B, GARS1, S100A6, TNFRSF11B, NEBL, DLG1, S100A4, LOC112694756, RBMS3, NFE2L2, TPT1, HJURP,
TM4SF1, LDHA, BMP2K, PDE7B, PYGB, HSPB1, BCOR, RPL34, EVI5, CANX, SQSTM1, NBEA, FLNB, TPM4, GNPDA1, RPL12, ARL6IP1, DENND1A, RPL13A, CACNB4, UNC13A, NAV2, EBNA1BP2, GNB1, MKI67,
RPL4, IRF2BP2, DUSP4, RPS24, PPM1B, KPNB1, RPLP1, PRSS23, ZNF106, PTPRF, CAVIN2, RPS28, AGPAT3, CENATAC, USP3, CDR2, ERO1A, EMP3, EEF2, ASXL1, ENO1, RPLP0, CCNI, PAICS, CSF2RA,
RASA3, RPL26, KDM4B, OBSCN, LCORL, PGK1, MYL12B, EIF2S2, SLC7A1, SERPINB1, MYOF, ENTPD6, PCSK6, NFIA, IARS1, BSG, RPL35A, PLXNA2, PDE10A, ENOX1, PDGFRA, PPP1CC, SLC5A3, LMAN1, RNF6
